Organism: Homo sapiens
Source: Harmonizome dataset Tahoe Therapeutics Tahoe 100M Perturbation Atlas
Set type: drug perturbation
Association: gene-drug perturbation associations by differential expression of gene following drug perturbation
Measurement: gene expression by RNA-seq

Increased expression (100):
- TRIO (trio Rho guanine nucleotide exchange factor)
- MEF2A (myocyte enhancer factor 2A)
- SULF1 (sulfatase 1)
- FLNB (filamin B)
- PRELID2 (PRELI domain containing 2)
- ITCH (itchy E3 ubiquitin protein ligase)
- MTSS1 (MTSS I-BAR domain containing 1)
- ADAMTS16 (ADAM metallopeptidase with thrombospondin type 1 motif 16)
- NRIP1 (nuclear receptor interacting protein 1)
- MYOF (myoferlin)
- ST3GAL6 (ST3 beta-galactoside alpha-2,3-sialyltransferase 6)
- FNIP1 (folliculin interacting protein 1)
- KIAA1217 (KIAA1217)
- ASPH (aspartate beta-hydroxylase)
- OGA (O-GlcNAcase)
- RICTOR (RPTOR independent companion of MTOR complex 2)
- ITGA2 (integrin subunit alpha 2)
- ARFGEF2 (ARF guanine nucleotide exchange factor 2)
- CEMIP (cell migration inducing hyaluronidase 1)
- EXT1 (exostosin glycosyltransferase 1)
- SQLE (squalene epoxidase)
- PHLDB2 (pleckstrin homology like domain family B member 2)
- DLG1 (discs large MAGUK scaffold protein 1)
- KDM6A (lysine demethylase 6A)
- DOCK5 (dedicator of cytokinesis 5)
- PDGFB (platelet derived growth factor subunit B)
- SMAD3 (SMAD family member 3)
- CUL4B (cullin 4B)
- SBF2 (SET binding factor 2)
- SLC5A3 (solute carrier family 5 member 3)
- ZNF292 (zinc finger protein 292)
- AOPEP (aminopeptidase O (putative))
- LNPEP (leucyl and cystinyl aminopeptidase)
- INTS6 (integrator complex subunit 6)
- FOXO1 (forkhead box O1)
- RIN2 (Ras and Rab interactor 2)
- ANLN (anillin, actin binding protein)
- STC1 (stanniocalcin 1)
- HSD17B2 (hydroxysteroid 17-beta dehydrogenase 2)
- RNF145 (ring finger protein 145)
- PTPN1 (protein tyrosine phosphatase non-receptor type 1)
- KDM3A (lysine demethylase 3A)
- ANKRD10 (ankyrin repeat domain 10)
- SLMAP (sarcolemma associated protein)
- NAB1 (NGFI-A binding protein 1)
- MARCHF6 (membrane associated ring-CH-type finger 6)
- ZMYM2 (zinc finger MYM-type containing 2)
- NCOA3 (nuclear receptor coactivator 3)
- CAPRIN2 (caprin family member 2)
- PAN3 (poly(A) specific ribonuclease subunit PAN3)
- NRCAM (neuronal cell adhesion molecule)
- NAMPT (nicotinamide phosphoribosyltransferase)
- COG6 (component of oligomeric golgi complex 6)
- CDC73 (cell division cycle 73)
- SMYD3 (SET and MYND domain containing 3)
- NRG1 (neuregulin 1)
- ITGA6 (integrin subunit alpha 6)
- BIRC2 (baculoviral IAP repeat containing 2)
- ANKRD11 (ankyrin repeat domain 11)
- LAMC1 (laminin subunit gamma 1)
- DCBLD2 (discoidin, CUB and LCCL domain containing 2)
- RAI14 (retinoic acid induced 14)
- FLOT1 (flotillin 1)
- ADAM10 (ADAM metallopeptidase domain 10)
- YAP1 (Yes1 associated transcriptional regulator)
- DYRK1A (dual specificity tyrosine phosphorylation regulated kinase 1A)
- PTPRJ (protein tyrosine phosphatase receptor type J)
- RPL4 (ribosomal protein L4)
- ARL6IP1 (ARL6 interacting reticulophagy regulator 1)
- ASXL1 (ASXL transcriptional regulator 1)
- IL1RAPL1 (interleukin 1 receptor accessory protein like 1)
- TMEM135 (transmembrane protein 135)
- ASH1L (ASH1 like histone lysine methyltransferase)
- KDM1A (lysine demethylase 1A)
- NEK7 (NIMA related kinase 7)
- PIAS1 (protein inhibitor of activated STAT 1)
- SERINC3 (serine incorporator 3)
- LRRFIP2 (LRR binding FLII interacting protein 2)
- PUM2 (pumilio RNA binding family member 2)
- PTK2 (protein tyrosine kinase 2)
- FOXO3 (forkhead box O3)
- MBNL1 (muscleblind like splicing regulator 1)
- BRWD3 (bromodomain and WD repeat domain containing 3)
- DIDO1 (death inducer-obliterator 1)
- NF1 (neurofibromin 1)
- METTL15 (methyltransferase 15, mitochondrial 12S rRNA N4-cytidine)
- ZEB1 (zinc finger E-box binding homeobox 1)
- EFNA5 (ephrin A5)
- FNDC3B (fibronectin type III domain containing 3B)
- ANKRD33B (ankyrin repeat domain 33B)
- NPEPPS (aminopeptidase puromycin sensitive)
- NR6A1 (nuclear receptor subfamily 6 group A member 1)
- UHRF2 (ubiquitin like with PHD and ring finger domains 2)
- CDC27 (cell division cycle 27)
- VCL (vinculin)
- MINDY2 (MINDY lysine 48 deubiquitinase 2)
- NFAT5 (nuclear factor of activated T cells 5)
- HNRNPU (heterogeneous nuclear ribonucleoprotein U)
- RNF19B (ring finger protein 19B)
- ARHGAP29 (Rho GTPase activating protein 29)

Decreased expression (100):
- NDRG1 (N-myc downstream regulated 1)
- TIMP3 (TIMP metallopeptidase inhibitor 3)
- LOC112694756 (uncharaterized LOC112694756)
- FTH1 (ferritin heavy chain 1)
- PLEC (plectin)
- GAPDH (glyceraldehyde-3-phosphate dehydrogenase)
- MT2A (metallothionein 2A)
- IGF2 (insulin like growth factor 2)
- RPS6 (ribosomal protein S6)
- POTEF (POTE ankyrin domain family member F)
- CD44 (CD44 molecule (IN blood group))
- LMO7 (LIM domain 7)
- EEF2 (eukaryotic translation elongation factor 2)
- EZR (ezrin)
- TMSB10 (thymosin beta 10)
- IFITM3 (interferon induced transmembrane protein 3)
- GNAS (GNAS complex locus)
- FLNA (filamin A)
- TGM2 (transglutaminase 2)
- IFITM1 (interferon induced transmembrane protein 1)
- HLA-B (major histocompatibility complex, class I, B)
- ALCAM (activated leukocyte cell adhesion molecule)
- LAMA5 (laminin subunit alpha 5)
- B2M (beta-2-microglobulin)
- IFI6 (interferon alpha inducible protein 6)
- ITGB4 (integrin subunit beta 4)
- P4HB (prolyl 4-hydroxylase subunit beta)
- RPL35A (ribosomal protein L35a)
- EGR1 (early growth response 1)
- HSP90AA1 (heat shock protein 90 alpha family class A member 1)
- PPDPF (pancreatic progenitor cell differentiation and proliferation factor)
- TMSB4X (thymosin beta 4 X-linked)
- EFHD2 (EF-hand domain family member D2)
- ABL2 (ABL proto-oncogene 2, non-receptor tyrosine kinase)
- MARCKS (myristoylated alanine rich protein kinase C substrate)
- PODXL (podocalyxin like)
- RPS19 (ribosomal protein S19)
- SLC2A1 (solute carrier family 2 member 1)
- HSPG2 (heparan sulfate proteoglycan 2)
- TXNIP (thioredoxin interacting protein)
- FTL (ferritin light chain)
- SH3BGRL3 (SH3 domain binding glutamate rich protein like 3)
- MT1X (metallothionein 1X)
- RPLP1 (ribosomal protein lateral stalk subunit P1)
- VEGFA (vascular endothelial growth factor A)
- CYB5R3 (cytochrome b5 reductase 3)
- SAMD9 (sterile alpha motif domain containing 9)
- RPL36 (ribosomal protein L36)
- YBX1 (Y-box binding protein 1)
- EMP1 (epithelial membrane protein 1)
- PALM2AKAP2 (PALM2 and AKAP2 fusion)
- FSCN1 (fascin actin-bundling protein 1)
- NFATC2 (nuclear factor of activated T cells 2)
- IFI44L (interferon induced protein 44 like)
- RPL12 (ribosomal protein L12)
- RPL23 (ribosomal protein L23)
- RPL8 (ribosomal protein L8)
- MMP14 (matrix metallopeptidase 14)
- S100A6 (S100 calcium binding protein A6)
- LDHA (lactate dehydrogenase A)
- HELZ2 (helicase with zinc finger 2)
- RRBP1 (ribosome binding protein 1)
- ANXA1 (annexin A1)
- ABI3BP (ABI family member 3 binding protein)
- RALGDS (ral guanine nucleotide dissociation stimulator)
- RIGI (RNA sensor RIG-I)
- MSN (moesin)
- IFIT2 (interferon induced protein with tetratricopeptide repeats 2)
- IFI16 (interferon gamma inducible protein 16)
- HMGA1 (high mobility group AT-hook 1)
- IFIT3 (interferon induced protein with tetratricopeptide repeats 3)
- RPS4X (ribosomal protein S4 X-linked)
- IFI27 (interferon alpha inducible protein 27)
- IGFBP6 (insulin like growth factor binding protein 6)
- S100A11 (S100 calcium binding protein A11)
- S100A10 (S100 calcium binding protein A10)
- KRT19 (keratin 19)
- ATP5F1E (ATP synthase F1 subunit epsilon)
- PSMA7 (proteasome 20S subunit alpha 7)
- TAX1BP1 (Tax1 binding protein 1)
- DHFR (dihydrofolate reductase)
- PCDH1 (protocadherin 1)
- NCOR2 (nuclear receptor corepressor 2)
- CALB1 (calbindin 1)
- TINAGL1 (tubulointerstitial nephritis antigen like 1)
- HLA-C (major histocompatibility complex, class I, C)
- RPLP2 (ribosomal protein lateral stalk subunit P2)
- ANO1 (anoctamin 1)
- EIF1 (eukaryotic translation initiation factor 1)
- FN1 (fibronectin 1)
- GOLGB1 (golgin B1)
- EPHA2 (EPH receptor A2)
- RPL36A (ribosomal protein L36a)
- ATF4 (activating transcription factor 4)
- EIF2AK2 (eukaryotic translation initiation factor 2 alpha kinase 2)
- STAT1 (signal transducer and activator of transcription 1)
- IGFBP4 (insulin like growth factor binding protein 4)
- RPL34 (ribosomal protein L34)
- MXRA5 (matrix remodeling associated 5)
- CSNK1E (casein kinase 1 epsilon)

Gene set: Ornidazole_Hs 766T
Ornidazole perturbation in Hs 766T cell line (Tahoe Therapeutics)
